# LJP005 BT20 3H-CYT387-0.12

Organism: Homo sapiens
Source: Enrichr library LINCS L1000 Chem Pert
Set type: genes differentially expressed after treatment with a drug or compound
Resource: https://clue.io/

Up-regulated or higher (3):
ZDHHC6 DUSP4 IRS2

Down-regulated or lower (20):
- ICAM1 (intercellular adhesion molecule 1)
- CEACAM6 (CEA cell adhesion molecule 6)
- HSPB8 (heat shock protein family B (small) member 8)
- SLC25A13 (solute carrier family 25 member 13)
- COL14A1 (collagen type XIV alpha 1 chain)
- DLK1 (delta like non-canonical Notch ligand 1)
- SCGB2A2 (secretoglobin family 2A member 2)
- IGF1R (insulin like growth factor 1 receptor)
- RPA3 (replication protein A3)
- INSIG1 (insulin induced gene 1)
- TFPI2 (tissue factor pathway inhibitor 2)
- CX3CL1 (C-X3-C motif chemokine ligand 1)
- AUTS2 (activator of transcription and developmental regulator AUTS2)
- SYNGR3 (synaptogyrin 3)
- ASNS (asparagine synthetase (glutamine-hydrolyzing))
- PLAAT4 (phospholipase A and acyltransferase 4)
- ADD3 (adducin 3)
- CDH1 (cadherin 1)
- HCP5 (HLA complex P5)
- CD24 (CD24 molecule)
